# Chlorambucil-1540 uM in DMSO-Rat-Primary rat hepatocytes-0.67d

Organism: Rattus norvegicus
Source: Enrichr library DrugMatrix
Set type: genes differentially expressed in rat or human cells and tissues after a compound
Resource: https://ntp.niehs.nih.gov/drugmatrix/

Up-regulated or higher (279):
Kmt5a Gnb1 Pigr Plbd2 Tmem205 Mrps12 Stt3b Slc25a20 Wfdc2 Mpp1 Nr2f6 Aig1 Acaa2 Map3k12 Abcf2 Pex11a Hectd1 Ces1c Tmem150a Cyp2a2 Pdk4 Cyp2c6 Tacr1 Creld2 Mif
Sigmar1 Tmem14c Hipk2 Samm50 Pmvk Ctdsp1 Tgm2 Higd1a Ftcd Ppcs Cyp2e1 Bkgd Stard10 Hp Rnf10 Acp2 Ephx1 Sod1 Suclg1 Nupr1 Tnpo3 Eif4a1 Tcp1 Pgrmc2 Rad23b
Ccdc47 Nudt16l1 Mgst1 LOC120102456 Rraga Rmnd5a Fabp1 Itih3 Inhbe Cpne3 Abcb11 Aldh3a2 Acsl1 Pecr Bnip3l Ptgr2 Acat1 Cyp2c22 Kmt2b Adi1 Apol9a Psmb3 Bsg Fam162a Tmed9
Slc34a2 Grhpr Urah Dnajc3 LOC100125365 Sar1b Nptxr Mxd4 Tubb4b Dhrs1 Taldo1 Rps11 Acox1 Pts Pdrg1 Scp2 Secisbp2l Tprg1l Decr1 Psmc2 Haao Larp4b Hspe1 Eci3 Chkb
Slc22a18 LOC302085 Mgmt Enc1 Acads Pah Cmbl Adora3 Orm1 Timm21 Plaa Ei24 Atp5f1a Sult1a1 Tm4sf4 Agt Acadm Hrg Abcd3 Dgat2 Eef1b2 Cdc42 Fgb Nop53 A2m
Nr0b2 Nap1l1 Slc6a13 Fetub Xylb Park7 Prph Akr1c14 Mst1 Hspa8 C9 Serpina3m Ehhadh Smad5 Rbbp6 Rpl29 Hacl1 Gys2 Serpina3n Mlycd Rpl12 Hadhb Acadl Mmp2 Hadh
Grpel1 Csad Hspa5 Lamp2 Mpnd Bach1 Shfl HSD3B Ppp2ca Ahcy Rbm25l1 Tfrc Popdc2 Fkbp11 Txnl4b Cp Cpt1b Galnt2 Parp16 Gda Psma4 Creg1 Lman1 Gk Pacsin3
Crot Pxmp4 Kgd4 Eif3a Atg101 Apoc1 C17h6orf62-ps1 Araf Srrm2 Hmga2 Cyp51 Pnrc2 Reep6 Eif4g2 Psmd4 Apoa1 Acsl4 Rpl32 Med1 Cidea Pgls Ctsl Tmed7 Cpt1a Tspan31
Eef2 Fth1 Phlda3 Slc39a4 Utp3 Sars1 Perp Apoe Mgat3 Vnn1 Cd36 Anp32a Adtrp Sert1 Cideb Baat Pnpla2 Ncln Pnrc1 Apoa2 Fbp1 Stat3 Slc4a4 Slc17a5 Napa
Pabir1 Slc38a4 Acaa1b Ssna1 Dst Cisd3 Cpt2 Ubqln1 Plbd1 Brd2 Ybx1 Rps5 Cul3 Rhoa Crat Ptpn11 Nudt7 Txnip Etf1 Rps6 Optn Ldhal1 Slc7a9 Unc45a Rab5if
Eif5 Fcgrt Mrps18b Wdr45 Acadvl Psme4 Akr1d1 Gars1 Retsat Ppp1ca Ccnt2 Ugt2b15 Lrp1 Psmd3 Psma1 C13h1orf115 Stat2 Adipor2 Psmd13 Smox Esd Adh1c Wsb2 Tbca Abcc6
Nr1h3 Etfb Ddx24 Swi5

Down-regulated or lower (321):
Abcc2, Abhd2, Acta1, Acta2, Actr10, Adm, Agrn, Akr7a3, Alb, Alkbh3, Ankrd13c, Anxa5, Ap3m1, Apcs, Arf4, Arfrp1, Arhgap8, Arl6, Arl6ip5, Arl8b, Armcx3, Atp1b1, Atp6ap2, Atp6v0b, Atp6v1f,
Avpr1a, Babam2, Bag1, Bag2, Bmp1, Bri3, C18h18orf32, C1qbp, C2, Ca3, Calm2, Cav1, Cavin3, Ccl2, Ccng1, Cdc50a, Cdh1, Cdv3l1, Cfi, Cfl1, Chchd3, Chmp5, Churc1, Ciao2b, Cldn3,
Clta, Cnih4, Cnn3, Cnp, Coa5, Commd10, Copg1, Cops2, Cops4, Cpb2, Cstb, Ctsf, Cuta, Cxcl1, Cxcl11, Cxcl16, Cxcl9, Cyb561, Cyb5a, Cycs, Cyp26b1, Dars1, Dcakd, Ddx39a, Dennd5a,
Dio3, Dlat, Dnpep, Dot1l, Dsp, Dstn, Dus1l, Dynll2, Ebpl, Echdc2, Egln1, Eif2s2, Eif3h, Emc10, Emg1, Enpep, Epcam, Ethe1, F10, Fabp7, Fads1, Fads3, Fbxo7, Fkbp1a, Flna,
Fnbp4, G3bp2, Gabarap, Gbe1, Gclc, Gclm, Gdi2, Glod5, Glul, Gnai3, Golga7, Gpm6a, Gpnmb, Gpx2, Gstm1, Gstp1, Hao2, Havcr1, Hcfc1r1, Hip1r, Hmgn3, Hmox1, Hnrnpa1, Hnrnpf, Hnrnpk,
Hnrnpm, Hprt1, Hsd3b7, Hspb8, Htra1, Il1rap, Ilk, Ip6k1, Itih4, Itpa, Jup, Kcna2, Klc1, Lamtor3, Lcn2, Ldha, Litaf, LOC100910973, LOC120101643, LOC685548, Lsm5, Lurap1l, Manba, Map2k1, Memo1,
Mfge8, Mgat4b, Minpp1, Mogs, Mpc1, Mrfap1, Mrpl17, Mrps23, Mrps33, Mrps35, Mrto4, Msmo1, Myadm, Myh9, Nae1, Ndrg1, Ndufb8, Nedd8, Nfe2l2, Cbfb, Ninj1, Nipsnap3a, Nlgn2, Nme2, Npm1,
Nrep, Nsun2, Nxt1, Ola1, Ostf1, P4hb, Pacc1, Palm2akap2, Papss2, Pawr, Pcca, Pdcd6ip, Pdlim1, Pdlim5, Pfdn1, Pfdn5, Pgam1, Pgk1, Pitpnb, Pitrm1, Plat, Plin3, Plpbp, Pmpca, Pole4,
Polr1h, Polr2f, Ppa1, Ppfibp1, Ppp1r14a, Ppp1r3c, Ppp2cb, Prdx1, Prps1, Prr13, Psat1, Psma2, Psmb10, Psmb7, Psmb9, Psmd2, Psme2, Ptgr1, Puf60, Rab11a, Rack1, Ran, Rarres2, Rbbp7, Rbis,
Rbm8a, Rbp1, Rbpms2, Reln, RGD1561181, RGD1564906, RGD1565157, Rhoc, Rnase4, Rnf128, Rnf7, Rnh1, Rpl10a, Rpl23, Rpl39, Rps17, Rps19, Rps8, Rpsa, Rras2, Rsad2, S100a16, Sc5d, Scamp4, Sdcbp,
Sec11a, Sec11c, Selenbp1, Selenof, Selenop, Septin9, Serpina10, Serpina3c, Serpinb9, Sh3bgr, Slc22a1, Slc39a8, Slc3a2, Slc40a1, Smim7, Sms, Snrnp27, Snrpel1, Snw1, Snx2, Sod2, Sorbs2, Spp2, Srd5a1, Ssr2,
Stbd1, Stmn1, Sub1, Sult1e1, Sypl1, Tagln, Tagln2, Tceal9, Tent2, Tes, Timm10, Timm13, Timm23, Tln1, Tmbim6, Tmed10, Tmed2, Tmem134, Tmem176a, Tmem256, Tmem43, Tmem9b, Tomm22, Tpd52l2, Tpm4,
Tram1, Trappc2l, Tspan3, Ttn, Txn1, Uap1l1, Ube2l6, Ubl3, Ugdh, Ugp2, UGT1A6, Usp3, Vdac2, Vdac3, Vmp1, Vps29, Vps36, Wdr36, Wtap, Ythdf3, Zfp330
